Set: CPC013 HCC515 6H-st4028268-10.0
Species: Homo sapiens
Database: Enrichr library LINCS L1000 Chem Pert
Set type: genes differentially expressed after treatment with a drug or compound
Resource: https://clue.io/

Up-regulated or higher (37):
- CCL5 (C-C motif chemokine ligand 5)
- CEACAM1 (CEA cell adhesion molecule 1)
- ACTL6B (actin like 6B)
- BCAT1 (branched chain amino acid transaminase 1)
- ARID4B (AT-rich interaction domain 4B)
- EIF1AX (eukaryotic translation initiation factor 1A X-linked)
- TBC1D31 (TBC1 domain family member 31)
- BRCA2 (BRCA2 DNA repair associated)
- BLNK (B cell linker)
- GPATCH8 (G-patch domain containing 8)
- ADCY2 (adenylate cyclase 2)
- ABHD2 (abhydrolase domain containing 2, acylglycerol lipase)
- ASGR2 (asialoglycoprotein receptor 2)
- GREM2 (gremlin 2, DAN family BMP antagonist)
- ASAH1 (N-acylsphingosine amidohydrolase 1)
- HOOK2 (hook microtubule tethering protein 2)
- FCER1G (Fc epsilon receptor Ig)
- BEND5 (BEN domain containing 5)
- APOC4 (apolipoprotein C4)
- BLOC1S1 (biogenesis of lysosomal organelles complex 1 subunit 1)
- ARHGAP15 (Rho GTPase activating protein 15)
- ATF4 (activating transcription factor 4)
- BABAM2 (BRISC and BRCA1 A complex member 2)
- HADHB (hydroxyacyl-CoA dehydrogenase trifunctional multienzyme complex subunit beta)
- CCNH (cyclin H)
- DNAJC9 (DnaJ heat shock protein family (Hsp40) member C9)
- HESX1 (HESX homeobox 1)
- C11orf71 (chromosome 11 open reading frame 71)
- CASP10 (caspase 10)
- DCUN1D4 (defective in cullin neddylation 1 domain containing 4)
- KIAA0485
- ZNF821 (zinc finger protein 821)
- CDC5L (cell division cycle 5 like)
- ANGPT2 (angiopoietin 2)
- IFNA2 (interferon alpha 2)
- DOK4 (docking protein 4)
- ZNF83 (zinc finger protein 83)

Down-regulated or lower (56):
API5, ARHGAP26, ARIH1, ARL4C, ATP1B1, BNIP3, C1orf56, CACNA1I, CASKIN2, COL4A3, COPS7B, CRTAP, CXCR5, CYP51A1, DMWD, DNASE1L2, DTNA, EDA2R, EPOR, HAVCR1, HMOX1, HUS1, ID3, ID4, INPP5D,
IPO7, ITCH, KCND3, KCNK10, KLK13, LEPR, LHX1, LPAR2, MARS1, NENF, NOX4, NPEPL1, NQO2, NSUN6, NUDT21, NUP88, OGFRL1, PIGF, PPP1R14B, PTPN2, PTPRC, RELB, RNASEH2A, RPA1, RREB1,
TCF12, TCFL5, TES, TGM2, TM4SF1, WWC2
